LJP005 BT20 3H-dasatinib-1.11
Homo sapiens, Enrichr library LINCS L1000 Chem Pert

Set type: genes differentially expressed after treatment with a drug or compound
Resource: https://clue.io/

Up-regulated or higher (11):
CHI3L1, IGFBP2, CHL1, NAT1, MCAM, KCNJ16, BHLHE41, TCN1, HOXC6, CDKN1B, CEBPA

Down-regulated or lower (18):
- C1QA (complement C1q A chain)
- C1QB (complement C1q B chain)
- CAV1 (caveolin 1)
- CCN2 (cellular communication network factor 2)
- CCND1 (cyclin D1)
- CD24 (CD24 molecule)
- CD55 (CD55 molecule (Cromer blood group))
- CDC42EP3 (CDC42 effector protein 3)
- CYP1B1 (cytochrome P450 family 1 subfamily B member 1)
- FOSL1 (FOS like 1, AP-1 transcription factor subunit)
- IER3 (immediate early response 3)
- MS4A6A (membrane spanning 4-domains A6A)
- NRIP1 (nuclear receptor interacting protein 1)
- NXN (nucleoredoxin)
- PHLDA1 (pleckstrin homology like domain family A member 1)
- RND3 (Rho family GTPase 3)
- TFPI2 (tissue factor pathway inhibitor 2)
- THBS1 (thrombospondin 1)
